Organism: Homo sapiens
Source: Harmonizome dataset Tahoe Therapeutics Tahoe 100M Perturbation Atlas
Set type: drug perturbation
Association: gene-drug perturbation associations by differential expression of gene following drug perturbation
Measurement: gene expression by RNA-seq

Increased expression (100):
BHLHE40, KCNMA1, SERPINE1, NAV2, AKAP12, ABCA1, NDRG1, FTH1, SOD2, AUTS2, TRIO, CD109, MSI2, HIVEP2, SLC39A11, RND3, OPTN, WDFY1, ZFP36L1, CYLD, FOSL1, FNIP1, AMPD3, APBB2, ESYT2,
LPCAT2, PALM2AKAP2, TAPBP, SLC41A2, MMP12, BACE2, MMAB, RNMT, IGFN1, FMNL2, PRKAG2, FBXL7, PDXK, RHOBTB3, VEGFA, SLC15A4, L1CAM, ZBTB7C, INSIG2, VPS13C, FHIP1A, SLCO4A1, ADM, PCGF5, FAM193B,
SEPTIN9, FNDC3B, PDK3, GOLGA4, FAM107B, AP3S1, SLC2A3, MNT, ZEB1, SLC25A37, KDM7A, NCOR2, ZMIZ1, CDPF1, CDK18, INSIG1, ELP2, GPRC5A, ATP13A3, RICTOR, GDF15, NAMPT, PPP1R15A, UGCG, HIVEP1,
ZNRF1, BNIP3L, ETS1, NEDD4L, CAMTA1, RIOK3, HELZ, STEAP3, MIMS1, ZFP36, RFX2, CGNL1, HNRNPA1, MXRA7, CERT1, DTNA, LIFR, C1D, ITPR3, TM4SF19, ARHGAP12, ZNF395, MTR, MIDEAS, PHC3

Decreased expression (100):
GAPDH, TMSB10, HSPA5, SPARC, DCBLD2, AHNAK, LOX, VIM, IGFBP3, UBC, MAP1B, FN1, COL5A1, S100A10, CACNA2D3, ANXA2, KCNQ5, COL3A1, CD44, COL8A1, PLAT, ADAMTS6, SAMD9, ABI3BP, HSP90B1,
COL5A2, HSP90AB1, CDH13, LDHA, PKM, LMNA, ZC3HAV1, ENO1, THBS2, HLA-B, NAV1, CALR, S100A6, LOC112694756, PRSS23, COL1A2, ASPH, B2M, TPM4, CANX, POTEF, FSTL1, TAGLN2, SLC38A1, PODXL,
NUCKS1, PTMA, DCLK2, CAVIN1, HLA-C, CTNNA1, RIGI, DST, CALM2, CDK6, HSP90AA1, TFPI, MBNL1, APP, SH3KBP1, LAMC1, ARL6IP1, RSAD2, TEAD1, PDIA3, HIVEP3, TMSB4X, RRBP1, MAP4K4, HNRNPA2B1,
ARPC2, ZNF217, CD99, PLOD2, CALM1, GLIS3, IFITM3, MX2, IQGAP1, CSNK1A1, MT2A, MEIS2, LRRFIP1, SUCNR1, VCL, YWHAE, GLG1, ABL2, LRRC17, RPS27A, PARP14, EXT1, IFIT3, CALU, MACF1

Gene list: Larotrectinib sulfate_A-172
Larotrectinib sulfate perturbation in A-172 cell line (Tahoe Therapeutics)
